# CPC013 VCAP 6H-np-001821-10.0

Organism: Homo sapiens
Source: Enrichr library LINCS L1000 Chem Pert
Set type: genes differentially expressed after treatment with a drug or compound
Resource: https://clue.io/

Up-regulated or higher (44):
- DTL (denticleless E3 ubiquitin protein ligase adapter)
- IPO9 (importin 9)
- DDX18 (DEAD-box helicase 18)
- CDKN2A (cyclin dependent kinase inhibitor 2A)
- AMZ2 (archaelysin family metallopeptidase 2)
- BSPRY (B-box and SPRY domain containing)
- PTK2B (protein tyrosine kinase 2 beta)
- EML3 (EMAP like 3)
- PIGH (phosphatidylinositol glycan anchor biosynthesis class H)
- CNMD (chondromodulin)
- HSPH1 (heat shock protein family H (Hsp110) member 1)
- KLHL21 (kelch like family member 21)
- GPATCH3 (G-patch domain containing 3)
- ALDOB (aldolase, fructose-bisphosphate B)
- SMC1A (structural maintenance of chromosomes 1A)
- HSP90B1 (heat shock protein 90 beta family member 1)
- IGHM (immunoglobulin heavy constant mu)
- TFDP1 (transcription factor Dp-1)
- BICD2 (BICD cargo adaptor 2)
- DICER1 (dicer 1, ribonuclease III)
- AMT (aminomethyltransferase)
- DYNC1LI1 (dynein cytoplasmic 1 light intermediate chain 1)
- CRY2 (cryptochrome circadian regulator 2)
- CA12 (carbonic anhydrase 12)
- ARHGAP28 (Rho GTPase activating protein 28)
- NREP (neuronal regeneration related protein)
- ALDH18A1 (aldehyde dehydrogenase 18 family member A1)
- FOXC2 (forkhead box C2)
- LYRM1 (LYR motif containing 1)
- CLN3 (CLN3 lysosomal/endosomal transmembrane protein, battenin)
- CENPC (centromere protein C)
- GAP43 (growth associated protein 43)
- SYNGR3 (synaptogyrin 3)
- CTRB2 (chymotrypsinogen B2)
- BCKDK (branched chain keto acid dehydrogenase kinase)
- EP300 (EP300 lysine acetyltransferase)
- APOE (apolipoprotein E)
- SMYD3 (SET and MYND domain containing 3)
- ZNF586 (zinc finger protein 586)
- MELK (maternal embryonic leucine zipper kinase)
- CEP97 (centrosomal protein 97)
- CACNA1D (calcium voltage-gated channel subunit alpha1 D)
- CDC16 (cell division cycle 16)
- AQP1 (aquaporin 1 (Colton blood group))

Down-regulated or lower (74):
ABCE1 ADD3 ADGRL4 AIF1 AKT1 ALDH9A1 ALDOA AMN APOBEC3A APOBEC3B ARL3 ATP5PF ATP6V1E1 ATXN1 B4GALT7 BAZ2A BCAT2 BTBD7 CALHM2 CALU CASP10 CD80 CDK10 CDKN2D CEP68
CHCHD7 CLEC1B COPB2 CTTN CYP1A2 DCP1A DEFB1 ECEL1 EIF1AX EIF3G FBXO11 FERMT2 GAPDH GATA3 GFPT1 GM2A GMDS GNG5 GYG2 HNRNPH2 IL6 IQGAP1 ITCH ITPKC JADE2
KAZALD1 KIF17 KIR3DX1 KRT10 KRT31 LHFPL6 LOC220594 MAPKAPK2 MLLT11 MTMR7 NOX4 NPAS2 PDPK1 PIGK PLCB3 PLS1 SKIC2 SMARCA4 SMNDC1 SPAG7 STC1 ULK2 ZNF821 ZNF83
